Organism: Homo sapiens
Source: Harmonizome dataset Carcinogenome Chemical Perturbation Carcinogenicity Signatures
Set type: small molecule perturbation
Association: gene-small molecule perturbation associations by differential expression of gene following small molecule perturbation
Measurement: gene expression by L1000 assay

Increased expression (27):
HERC6, NUDT9, ABHD6, CIAO3, JADE2, CCNF, DYNLT3, STK10, ALDOC, LCN2, NR3C1, TRIM13, P4HTM, SMARCD2, MNAT1, C2CD2, CLOCK, MICALL1, MAPKAPK5, CEMIP2, MCM3, SNCA, GPER1, MAP7, GSTZ1,
CDK5RAP1, CORO1A

Decreased expression (39):
- ZNF586 (zinc finger protein 586)
- LDHD (lactate dehydrogenase D)
- PCNA (proliferating cell nuclear antigen)
- PLEKHJ1 (pleckstrin homology domain containing J1)
- CHMP4B (charged multivesicular body protein 4B)
- TLR4 (toll like receptor 4)
- CASP7 (caspase 7)
- CCNB2 (cyclin B2)
- UGDH (UDP-glucose 6-dehydrogenase)
- ZMIZ1 (zinc finger MIZ-type containing 1)
- FBXL12 (F-box and leucine rich repeat protein 12)
- DSG2 (desmoglein 2)
- OXA1L (OXA1L mitochondrial inner membrane insertase)
- RFC2 (replication factor C subunit 2)
- TRIB3 (tribbles pseudokinase 3)
- KDM3A (lysine demethylase 3A)
- TARBP1 (tRNA guanosine 2 -O-methyltransferase TARBP1)
- DHRS7 (dehydrogenase/reductase 7)
- CDC20 (cell division cycle 20)
- IARS2 (isoleucyl-tRNA synthetase 2, mitochondrial)
- MRPS2 (mitochondrial ribosomal protein S2)
- CNDP2 (carnosine dipeptidase 2)
- HERPUD1 (homocysteine inducible ER protein with ubiquitin like domain 1)
- VAT1 (vesicle amine transport 1)
- CDKN1B (cyclin dependent kinase inhibitor 1B)
- GNAS (GNAS complex locus)
- MAP4K4 (mitogen-activated protein kinase kinase kinase kinase 4)
- ST6GALNAC2 (ST6 N-acetylgalactosaminide alpha-2,6-sialyltransferase 2)
- YME1L1 (YME1 like 1 ATPase)
- SNX11 (sorting nexin 11)
- PEG10 (paternally expressed 10)
- IDH1 (isocitrate dehydrogenase (NADP(+)) 1)
- ZNF134 (zinc finger protein 134)
- TOR1A (torsin family 1 member A)
- PPP1R26 (protein phosphatase 1 regulatory subunit 26)
- TLCD3A (TLC domain containing 3A)
- ENDOG (endonuclease G)
- COQ4 (coenzyme Q4)
- ZNF239 (zinc finger protein 239)

Gene list: CRCGN009_HEPG2_24H:B16
2,4-dichlorophenoxyacetic acid 5.0 um perturbation at 24 h in HEPG2 (Carcinogenome)
